Organism: Homo sapiens
Source: Harmonizome dataset LINCS L1000 CMAP Signatures of Differentially Expressed Genes for Small Molecules
Set type: small molecule perturbation
Association: gene-small molecule associations by differential expression of gene following small molecule perturbation
Measurement: gene expression by L1000 assay

Increased expression (209):
1060P11.3, AARS1, ADGRE5, ADGRG1, AKAP13, AMDHD2, APOD, AREG, ARG2, ARHGEF2, ASNS, ATF3, ATF4, ATP2B1, AXIN1, BHLHE40, BMP2, BNIP3L, BTG1, CARS1, CBLB, CCDC28A, CCL18, CCNG2, CCPG1,
CD55, CDK5RAP3, CDKN1A, CDKN1C, CEBPG, CHIC2, CLDN3, CLGN, COMP, CTBP2, CTH, CXCL2, CXCL3, CXCL8, CYP1B1, CYP51A1, DDIT3, DDIT4, DHCR7, DNAJB2, DNAJB9, DSP, DUSP1, DUSP4, DUSP5,
DUSP6, EPAS1, F11R, FADS1, FBN1, FDFT1, FOS, FOSB, FOSL2, FOXO3, GAB2, GARS1, GEM, GFPT1, GOLGB1, GOLM1, GRB10, GRIA2, GRN, GSN, GTPBP2, H1-0, H2BC12, HBP1, HDAC5,
HECA, HERPUD1, HMGCS1, HMOX1, IER3, IGHM, IGKC, IGL, IL6, INSIG1, ISG20, JMJD1C, JUN, JUND, JUP, KDM3A, KDM5B, KIF13B, KLF11, KLF2, KLF4, KLF5, KLF6, KLHL24, LARP6,
LDLR, LIN37, LPIN1, LSS, MAFF, MCL1, MGLL, MICAL2, MICALL1, MME, MNT, MSMO1, MTSS1, MVP, MXI1, MYO1D, NAV2, NDRG1, NEAT1, NFE2L1, NFIL3, NIBAN1, NPC1, NR4A1, NR4A2,
NUPR1, OPTN, OSBPL10, P2RX4, PAPSS2, PCK2, PDCD4, PDGFA, PKD1P1, PLAAT3, PLPP3, PLXNB2, PMAIP1, PNRC1, POU2AF1, PPP1R15A, PSAP, PTGS2, PYGB, RALGDS, RAP1GAP, RELB, RETREG2, RGS3, RHOB,
RIOK3, RNF167, RRAGC, RRAS2, S100P, SARS1, SAT1, SCD, SDC4, SERPINE1, SFTPB, SIDT2, SIK3, SLC12A2, SLC25A36, SLC2A6, SLC38A1, SLC3A2, SLC7A1, SLC7A7, SOX4, SPINT2, SQLE, SREBF1, SREBF2,
ST18, STC2, STX1A, SULT1C2, SWAP70, TFE3, TFF1, TFF3, TFPI, TGFBR3, TGIF1, TIPARP, TNIP1, TPBG, TRIB1, TRIB3, TSC22D1, TSC22D3, TXNIP, UAP1L1, UPP1, VEGFA, VGLL4, VPS37B, WDR13,
WDR45, WDTC1, WIPF2, WIPI1, WSB1, XBP1, YARS1, YPEL5, ZFP36

Decreased expression (136):
- ABCD3 (ATP binding cassette subfamily D member 3)
- CDK1 (cyclin dependent kinase 1)
- SKIC8 (SKI8 subunit of superkiller complex)
- SORD (sorbitol dehydrogenase)
- HNRNPA0 (heterogeneous nuclear ribonucleoprotein A0)
- HLA-DQB1 (major histocompatibility complex, class II, DQ beta 1)
- NME4 (NME/NM23 nucleoside diphosphate kinase 4)
- RPA2 (replication protein A2)
- GJA1 (gap junction protein alpha 1)
- TSEN2 (tRNA splicing endonuclease subunit 2)
- NSG1 (neuronal vesicle trafficking associated 1)
- FERMT1 (FERM domain containing kindlin 1)
- COG2 (component of oligomeric golgi complex 2)
- LYPD1 (LY6/PLAUR domain containing 1)
- NELL2 (neural EGFL like 2)
- TRIM14 (tripartite motif containing 14)
- HP (haptoglobin)
- SOX11 (SRY-box transcription factor 11)
- LSM5 (LSM5 homolog, U6 small nuclear RNA and mRNA degradation associated)
- KIF18B (kinesin family member 18B)
- PAK1IP1 (PAK1 interacting protein 1)
- LMNB1 (lamin B1)
- FABP5 (fatty acid binding protein 5)
- MAOB (monoamine oxidase B)
- MAD2L1 (mitotic arrest deficient 2 like 1)
- RRP1B (ribosomal RNA processing 1B)
- FBLN5 (fibulin 5)
- SMARCD3 (SWI/SNF related BAF chromatin remodeling complex subunit D3)
- HMMR (hyaluronan mediated motility receptor)
- SFPQ (splicing factor proline and glutamine rich)
- EIF1AX (eukaryotic translation initiation factor 1A X-linked)
- AGT (angiotensinogen)
- NAP1L1 (nucleosome assembly protein 1 like 1)
- PDSS1 (decaprenyl diphosphate synthase subunit 1)
- CP (ceruloplasmin)
- CAV2 (caveolin 2)
- GLIPR1 (GLI pathogenesis related 1)
- NT5DC2 (5'-nucleotidase domain containing 2)
- CCND1 (cyclin D1)
- SKP1 (S-phase kinase associated protein 1)
- CALD1 (caldesmon 1)
- PLK1 (polo like kinase 1)
- POLE2 (DNA polymerase epsilon 2, accessory subunit)
- RGS2 (regulator of G protein signaling 2)
- B3GNT1
- GTF2H5 (general transcription factor IIH subunit 5)
- CCL2 (C-C motif chemokine ligand 2)
- POP5 (POP5 ribonuclease P/MRP subunit)
- CYB5A (cytochrome b5 type A)
- RPL26L1 (ribosomal protein L26 like 1)
- BCHE (butyrylcholinesterase)
- ID3 (inhibitor of DNA binding 3)
- EEF1E1 (eukaryotic translation elongation factor 1 epsilon 1)
- MAT2A (methionine adenosyltransferase 2A)
- RCN2 (reticulocalbin 2)
- TFDP1 (transcription factor Dp-1)
- CSRP2 (cysteine and glycine rich protein 2)
- PRKAR2B (protein kinase cAMP-dependent type II regulatory subunit beta)
- SKP2 (S-phase kinase associated protein 2)
- AIMP1 (aminoacyl tRNA synthetase complex interacting multifunctional protein 1)
- ECI2 (enoyl-CoA delta isomerase 2)
- PON2 (paraoxonase 2)
- ID1 (inhibitor of DNA binding 1)
- ALG8 (ALG8 alpha-1,3-glucosyltransferase)
- FJX1 (four-jointed box kinase 1)
- G3BP1 (G3BP stress granule assembly factor 1)
- S100A9 (S100 calcium binding protein A9)
- TMEM14A (transmembrane protein 14A)
- ADH5 (alcohol dehydrogenase 5 (class III), chi polypeptide)
- CNN3 (calponin 3)
- MPHOSPH9 (M-phase phosphoprotein 9)
- C1S (complement C1s)
- SRSF7 (serine and arginine rich splicing factor 7)
- DNAJA1 (DnaJ heat shock protein family (Hsp40) member A1)
- PI3 (peptidase inhibitor 3)
- ALG6 (ALG6 alpha-1,3-glucosyltransferase)
- LYZ (lysozyme)
- RRS1 (regulator of ribosome synthesis 1)
- RLIG1 (RNA 5'-phosphate and 3'-OH ligase 1)
- PDCD2 (programmed cell death 2)
- FASTKD1 (FASTK mitochondrial RNA regulator 1)
- SUB1 (SUB1 regulator of transcription)
- SDHAF3 (succinate dehydrogenase complex assembly factor 3)
- MCAM (melanoma cell adhesion molecule)
- NUP107 (nucleoporin 107)
- ITGAE (integrin subunit alpha E)
- LSM1 (LSM1 homolog, mRNA degradation associated)
- CCN1 (cellular communication network factor 1)
- DNAJB1 (DnaJ heat shock protein family (Hsp40) member B1)
- PA2G4 (proliferation-associated 2G4)
- RBP1 (retinol binding protein 1)
- CCNA2 (cyclin A2)
- CCND3 (cyclin D3)
- RRM2 (ribonucleotide reductase regulatory subunit M2)
- EXOSC4 (exosome component 4)
- CDC25A (cell division cycle 25A)
- DLEU1 (deleted in lymphocytic leukemia 1)
- COX16 (cytochrome c oxidase assembly factor COX16)
- HSPA1A (heat shock protein family A (Hsp70) member 1A)
- TRA2B (transformer 2 beta homolog)
- ATP5MC1 (ATP synthase membrane subunit c locus 1)
- SNHG14 (small nucleolar RNA host gene 14)
- CFI (complement factor I)
- CXCL10 (C-X-C motif chemokine ligand 10)
- SNX6 (sorting nexin 6)
- POLR2K (RNA polymerase II, I and III subunit K)
- ITGA6 (integrin subunit alpha 6)
- CHCHD7 (coiled-coil-helix-coiled-coil-helix domain containing 7)
- GTF2A2 (general transcription factor IIA subunit 2)
- FRZB (frizzled related protein)
- EDN1 (endothelin 1)
- NOP16 (NOP16 nucleolar protein)
- ENC1 (ectodermal-neural cortex 1)
- MFF (mitochondrial fission factor)
- ID2 (inhibitor of DNA binding 2)
- C3 (complement C3)
- TMEM14B (transmembrane protein 14B)
- POP4 (POP4 ribonuclease P/MRP subunit)
- CAV1 (caveolin 1)
- S100A8 (S100 calcium binding protein A8)
- HDAC2 (histone deacetylase 2)
- PRKCB (protein kinase C beta)
- CCNF (cyclin F)
- ARHGDIB (Rho GDP dissociation inhibitor beta)
- ITGA4 (integrin subunit alpha 4)
- MYCBP (MYC binding protein)
- CCT2 (chaperonin containing TCP1 subunit 2)
- MPHOSPH6 (M-phase phosphoprotein 6)
- FYB1 (FYN binding protein 1)
- FASTKD5 (FASTK mitochondrial RNA regulator 5)
- KIF20A (kinesin family member 20A)
- DKK1 (dickkopf Wnt signaling pathway inhibitor 1)
- CASP6 (caspase 6)
- HLA-DQA1 (major histocompatibility complex, class II, DQ alpha 1)
- SRSF3 (serine and arginine rich splicing factor 3)
- WDR3 (WD repeat domain 3)

Gene set: BRD-A18763547_-666_A549_6.0_h_10.0_um
